Set: trichostatin A-3979
Species: Homo sapiens
Database: Harmonizome dataset CMAP Signatures of Differentially Expressed Genes for Small Molecules
Set type: small molecule perturbation
Association: gene-small molecule associations by differential expression of gene following small molecule perturbation
Measurement: gene expression by microarray

Increased expression (98):
ACSBG1 ACSM3 AHNAK2 ALDOC ANG ANGPTL4 ARMCX2 BAIAP3 BMP7 C5AR1 CALCOCO1 CCNA1 CDKN2D CEP112 CLGN CREB3L1 CRISPLD2 CXADR CYLD CYP26B1 CYP46A1 CYRIA DENND3 DHRS2 DNAI7
DNAJC12 DPYSL4 ELOVL4 FAM13A FKBP1B FSCN1 FYN GABARAPL1 GEM GLDC GLRX GMPR GNAI1 GRK5 HEY1 IL21R KIF21B MAOA MAP1A MAP1B MAP3K13 MAPRE2 MMD NAP1L3 NMNAT2
NR6A1 NRTN NXN OASL PADI3 PIK3CD PKNOX2 PLLP PPP2R5B PRPH PSMB9 RAB3B RADX RAI2 RGCC RGL1 RGS2 RNASE4 RND1 RPL3L RUNDC3B SELENOP SERPINB5 SERPINB9 SERPINI1
SH3GL3 SIRT4 SLC17A7 SLC30A3 SORBS1 SOX15 SOX9 STON1 STXBP1 SYNE3 SYT11 TBC1D2 TBXA2R THEMIS2 TIMP3 TSPAN12 VAMP1 VWA5A WDR19 WHRN ZCCHC24 ZDHHC11 ZNF204P

Decreased expression (99):
ACKR3, ADNP, AKAP8, ALOX12P2, AP5S1, ARRB1, BANP, BCAR3, BCL3, BRINP3, C11orf68, CBFA2T3, CBR3, CCND1, CDK3, CENPO, CHKB, COA7, COIL, CTCF, CTDSP1, CXCL12, CYP26A1, DHX35, DKK1,
EGR3, EOGT, FAM30A, FJX1, FOXA1, FOXC1, FOXD1, GABPA, GABPB1, GMEB1, GPR87, GTF2I, HIRIP3, HIVEP3, INHBB, IRS1, IRX5, ITPKB, KCNJ3, KCNN4, KCTD15, KEAP1, KLF3, MC1R, MCM9,
MEPCE, MRM1, MSL1, MYC, NFKB1, NOD1, NPY5R, NR2F6, PCDHB3, PCDHB8, PHLDA3, PLAU, PPAN, PRR15L, PSD4, RAB40C, RASGRP1, RBM23, RCBTB2, SEMA4C, SETD1B, SFMBT1, SH2D4A, SLC29A2, SMG9,
SNHG20, SREK1, STC2, THBD, TLCD3A, TMEM268, TNS3, TOE1, TRIB3, TRIM16, TRIM8, TSKU, UBXN8, WDR74, XBP1, YJU2, ZBED1, ZFP36L2, ZHX2, ZIC1, ZNF532, ZNF668, ZNF692, ZNHIT2
